Organism: Homo sapiens
Source: Harmonizome dataset NIBR DRUG-seq U2OS MoA Box Gene Expression Profiles
Set type: drug perturbation
Association: gene-drug perturbation associations by differential expression of gene following drug perturbation
Measurement: gene expression by RNA-seq

Increased expression (58):
- ENAM (enamelin)
- COX8A (cytochrome c oxidase subunit 8A)
- SLC52A2 (solute carrier family 52 member 2)
- POLR2E (RNA polymerase II, I and III subunit E)
- S100A2 (S100 calcium binding protein A2)
- GNG5 (G protein subunit gamma 5)
- RPS14 (ribosomal protein S14)
- SF3B6 (splicing factor 3b subunit 6)
- SLC29A1 (solute carrier family 29 member 1 (Augustine blood group))
- BOP1 (BOP1 ribosomal biogenesis factor)
- FAAP20 (FA core complex associated protein 20)
- NT5DC2 (5'-nucleotidase domain containing 2)
- SNRPB (small nuclear ribonucleoprotein polypeptides B and B1)
- CD59 (CD59 molecule (CD59 blood group))
- MRPL34 (mitochondrial ribosomal protein L34)
- SDF4 (stromal cell derived factor 4)
- SNRNP70 (small nuclear ribonucleoprotein U1 subunit 70)
- SPANXB1 (SPANX family member B1)
- CTSL (cathepsin L)
- RPS19 (ribosomal protein S19)
- EIF5AL1 (eukaryotic translation initiation factor 5A like 1)
- MGST2 (microsomal glutathione S-transferase 2)
- MOGS (mannosyl-oligosaccharide glucosidase)
- PIH1D1 (PIH1 domain containing 1)
- S100A6 (S100 calcium binding protein A6)
- PPIB (peptidylprolyl isomerase B)
- CLPTM1 (CLPTM1 regulator of GABA type A receptor forward trafficking)
- RPS18 (ribosomal protein S18)
- RPL18 (ribosomal protein L18)
- RHOG (ras homolog family member G)
- FARSA (phenylalanyl-tRNA synthetase subunit alpha)
- SCAND1 (SCAN domain containing 1)
- ATP13A2 (ATPase cation transporting 13A2)
- CLU (clusterin)
- RPS11 (ribosomal protein S11)
- CIB1 (calcium and integrin binding 1)
- KRT17 (keratin 17)
- MTLN (mitoregulin)
- RPL18A (ribosomal protein L18a)
- SHANK3 (SH3 and multiple ankyrin repeat domains 3)
- TUFM (Tu translation elongation factor, mitochondrial)
- CCNI (cyclin I)
- HYAL2 (hyaluronidase 2)
- RPS28 (ribosomal protein S28)
- MCAM (melanoma cell adhesion molecule)
- SSNA1 (SS nuclear autoantigen 1)
- SCARB1 (scavenger receptor class B member 1)
- NTMT1 (N-terminal Xaa-Pro-Lys N-methyltransferase 1)
- CST3 (cystatin C)
- SNX8 (sorting nexin 8)
- MRPS21 (mitochondrial ribosomal protein S21)
- PPP4C (protein phosphatase 4 catalytic subunit)
- TWF2 (twinfilin actin binding protein 2)
- IGFBP1 (insulin like growth factor binding protein 1)
- SYNGR1 (synaptogyrin 1)
- KEAP1 (kelch like ECH associated protein 1)
- HMGA1 (high mobility group AT-hook 1)
- LMF2 (lipase maturation factor 2)

Decreased expression (221):
NAPG SRSF9 SEPTIN11 HMGCR TMEM97 CHORDC1 CLPTM1L PGK1 MRPL35 RPL23 BIRC5 CMC4 PIF1 RPL32 NUF2 TPGS2 TBPL1 RAD17 NFIB ATP1B3 TOR1B RPS4X HAUS2 EIF1 VAMP7
ARPP19 RAN CORT NUDCD2 RPS8 FAM111A EIF2S2 FXR1 MTDH ZNF24 YBX3 DNAJC10 TPM1 NEK2 LDHA LUC7L2 MTX3 TBC1D13 GNG4 MISP RPL4 TMEM242 GATAD2A JPT2 PSMB9
CCDC6 EIF4G2 MEAF6 FANCF SLC25A21 MAGEA8 RNF103-CHMP3 UBXN2A PXYLP1 SMNDC1 CDKN3 LRRC37B NLRX1 ARF6 NAP1L1 EEF1A1 USP1 PSORS1C1 RELL1 CENPE HUS1 COA4 FUNDC1 BROX COX7C
ARHGEF11 IMMT TRIM32 ZCCHC17 FAM161B CIAO2A IFNGR1 TMEM54 CMSS1 ULK1 PSAT1 CDKAL1 FTH1 RPS13 CREG1 RPS6 SRFBP1 RPL5 CHAF1B RCHY1 JAZF1 REXO2 CBX5 PCLAF ESCO2
SWI5 CUL4B RRM2 RPL11 BNIP3L JPT1 PTRH2 ABCE1 NUFIP2 HMGN2 FOXM1 ZHX1 SUMO2 ENAH PITHD1 DDHD1 NFATC1 EPS15 RHOA ZNF512 TIMM10B TTC12 GTF3A ELAVL1 TXNL4A
RPS27A GFM2 EPC2 HSPB2 LSM5 IPO5 BUB1B MED13L CCDC127 KCTD9 ACTR2 OGA PRKD3 RPS6KB1 NTAN1 DONSON GLO1 CYB5B PIK3C2A STMN1 COG3 DGKQ PTGES3 ZNF395 CCNG2
VDAC1 YWHAQ USP37 PLOD2 RLIM HGSNAT GNAI3 MPLKIP MOCS3 BTF3L4 SND1 SIRT2 TOP2B CCNL2 MAGEA11 PPP2CB UBL4A PID1 RPS3A CHST6 MITD1 PRKRA MATR3 CGRRF1 ZNF549
GPRIN1 MOB3C RPL3 RYR1 CAPZA1 CYFIP1 STAC PPCS MACF1 SMYD3 TYMS TAF11 ZWINT MAX NUSAP1 ATP5PB FBXL15 TMEM230 GNAI1 RPS23 CISD1 YBX1 UBE2V2 NEDD8-MDP1 ADNP2
B4GALT5 TMSB10 WASHC5 TPX2 PRCC SETD2 PHF21A VPS8 FAM47E-STBD1 CA12 MAGEA1 NUP155 SENP2 ZBTB34 GDPD5 LRRC3 CRYL1 TRAPPC2 TPI1 RPS12 POLD3

Set: AA-86-YY62_0.1uM
Dose=0.1uM, Clioquinol, Antiamyloidogenic Agents;Chelating Agents;Carbonic Anhydrase Inhibitors targeting CA12 (Novartis, 2788)
Link: https://pubchem.ncbi.nlm.nih.gov/compound/2788
